Set: Chromatin-Remodelling Nurf Adult Melanocyte GSE72915 1
Species: Homo sapiens
Database: Enrichr library RNAseq Automatic GEO Signatures Human
Study: GSE72915
Set type: genes differentially expressed between conditions of a GEO RNA-seq study

Up-regulated or higher (250):
MBNL3, HSPA1A, DNAH10, HLA-C, FURIN, HRH2, ARHGEF5, PWP2, RHBDD2, TWIST2, HLX, SH3BGRL3, TSPYL5, DOK5, MTCO3P22, ELF4, FSTL3, LYPD1, GATD3, FAP, RIN3, CDH19, HPS1, CAVIN1, FLNC,
PLK3, FEZ1, CLDN23, TYW1B, CCR1, TAX1BP3, ATF5, FLRT2, TUBB6, RIPK3, KCNH1, FBXO32, HOXC11, ACSS1, EDA2R, DNASE2, WTIP, TMEM233, ATP2B4, SMPD1, LGALS3, PLXNB2, LMCD1, SH3PXD2B, NPM2,
IGFBP4, ZMAT3, ERBB2, MFGE8, AK5, ARMCX3, CYB5D2, SIPA1L1, ARMCX6, MARCKS, CNIH3, PLPPR2, RTL8B, CD82, ARHGEF34P, VAMP5, CPNE8, RNF180, CAPN1, PGAP4, TBX2, CLIP3, HLA-E, SRC, CHST3,
STK32B, ITGB8, MSC, ULK2, LXN, BACE2, CD109, NTF3, CDKN1A, TGFBR2, MRAS, CD44, TIMP3, NNMT, ITPR3, SGCB, ARAP3, PKD2, CNTNAP1, IGFBP7, RUSC2, GMPR, PIK3CD, AC016708.2, DNER,
PHLDA3, LAMB2, OR2A9P, MDK, SPATA18, ATP10A, ACOT2, DTX3, ABLIM3, HLA-B, SALL3, PTPN18, ADCY6, EMC10, ARMCX2, DUSP10, DDR1, PLA2R1, TRIP6, CTSD, LRP10, TRAPPC5, RP11-364L4.1, RP4-765C7.2, C3orf52,
DOCK8, ANXA6, SLC17A5, PSPHP1, GSTM3, PNMA1, TEAD2, TMEM108, DNAJA4, EML1, OLFM1, GYPC, RHOD, SLFN12, NIBAN1, RAB33A, LMBR1L, PCDHGA11, SLCO3A1, FXYD5, SLC12A4, CCL28, CYBA, STAP2, IRF6,
CSRP1, AHNAK, DHRS7, TTLL6, SLC9B2, PTPRH, PRKAR1A, DLL3, IFITM2, ARMCX1, TCTN2, CYP2U1, TNFSF12, ARHGEF35, ECM1, CD151, TMEM185B, TIMP2, ARL4C, TCEAL3, THBD, SUSD5, OXCT1, OLFML2B, COL4A2,
DDB2, CCN3, DIRAS1, POR, CTSK, MAN2B2, RPS26P4, FAIM, ACOT1, TGFB1I1, SYNE3, B2M, FAM20C, CTAGE4, ITGA3, COL11A1, PDLIM4, PCDHGC3, NID1, NPC2, PHPT1, HOXB13, FDXR, GNAI2, ARSD,
DSP, LACC1, RPS27L, BEX1, STBD1, QPCTL, H2BP2, SLC16A3, MVP, PLXDC2, ENO2, H2BC18, STING1, FAS, SNX7, SFXN3, BLOC1S2, RABAC1, LGALS8, TOM1, CNNM1, LIPA, MGAT5B, MMP17, CD59,
MYL9, PFKL, PFKFB4, OCA2, SACK1H, ANGPTL2, HS3ST3A1, MYO3A, PCDHGA10, IL12RB2, ECHDC3, MYD88, TMEM26, UNC93B1, CROT, PHETA2, GABARAPL1, GSTT1, FAM43A, TOB1, S100A6, PABPC5, MTARC2, SESN1, NCS1

Down-regulated or lower (249):
IGFBP2 CSAG4 ADSL FOXR2 TCF7 DEMA1 OLIG2 SETBP1 TRIM49D1 FSTL5 DAZ1 GABRG2 DEPDC1B PRPF38A RAB15 DEK ADAM22 MAGEB2 PAGE5 FRG2EP AFF3 TRIM48 C1QTNF3 TCF19 TSPY1
TRIB1 MAGEA3 AFDN FNBP1L DAZ4 MCM4 MCM8 MTF2 MAGEA2 TXLNB ZNRF3 ANP32E DUXAP8 SLC16A7 FEN1 SPESP1 HSP90AA6P NKD2 ADD3 NXT2 DNTTIP2 FIGNL1 DLGAP1 HSPE1P3 ZAP70
MTHFD2P1 VCX3A CCDC14 RP11-169K16.8 VCY MAGEA1 TTF2 SASS6 MAGEA12 PMP2 ZIC5 CCDC18 CSAG2 PSIP1 CTAG1A TRIP13 BLOC1S5-TXNDC5 HPGD MAGEA4 HMGN5 CDC7 PTPRF EPHA3 DCT LIN28B
NALF2 MYH13 BRCA1 CH507-9B2.3 NUCKS1 GPAM FBXO45 ENTPD1 FAHD2B MYH8 SLC6A15 BMI1 HMGB2 DACH1 AKAP12 FMNL2 RNF144A DSN1 IGHVII-44-2 UGT2B7 MYB CSAG1 MTHFD2 TSPY10 ZNF385C
CTAG1B MAGEA2B DDIAS RPL3P2 HMGN2 DSCR8 PDLIM3 RDH8 ZNF438 XAGE1B RTF2 AL365273.1 AMIGO2 RNF43 PHGDH SLC44A1 FAR2P4 SLC35F1 ADGRG6 RASGRP1 USP1 CDC42EP3 PDE3A PIP5K1B AF277315.13
ASB4 FANCD2 GJB1 MAGEA5P MAGEA6 POLA1 TP53TG3B MCM3 RAD54L DDX53 BEST1 RP11-347H15.5 SKP2 RMI2 XAGE1A OR51B4 SMC1A CTAG2 RFC4 RUBCNL PAX8 MYH1 OPN5 STMN1 DNMT3B
EME1 THOC5 NSD2 AL589743.1 ABLIM1 FRG2C MELK LMNB1 VCY1B STIL CBLB MCM5 MCM2 CADPS2 MAGEA11 ORC6 CENPK SCML1 CT55 BAAT DUXAP9 DNAH8 AC009299.4 LSM5 RNLS
GPM6A PDE7B SSX2B SNX13 TMPO KB-1027C11.4 TIMELESS MCM7 SPATS1 CENPU HTATSF1P2 BATF ZNF229 ZNF595 RP11-673C5.1 LSAMP ARMC10P1 AXIN2 CDCA7L CH507-9B2.5 HTN1 ST3GAL6 MSH2 HELLS APCDD1
PNLDC1 SCML2P1 NKD1 KCNU1 CSAG3 NLRP2 MAGEB1 SPDL1 HAS2 GABRA3 BAGE2 TOPBP1 RLBP1 NLGN4X RORA MAGEA9B ADCY2 HPDL COX7B2 CPVL RP11-299H22.3 SLC45A2 EFNA5 TM4SF19-DYNLT2B MAGEC1
TRMT13 POLE3 TPTE CHN2 KIF4A DSCR4 CBLN1 PRAME SMS GINS1 HBE1 PDGFD NAA11 SAPCD2 TM4SF19 GTSE1 SLC30A3 EBF3 MTRNR2L4 ELAPOR2 PRIM2 RP11-352E6.2 SEMA7A KLHL23
